# CCRL2 knockdown 96h A549

Organism: Homo sapiens
Source: Enrichr library L1000 Kinase and GPCR Perturbations
Set type: genes differentially expressed after knockdown, knockout, mutation or overexpression of the named gene
Resource: https://clue.io/

Up-regulated or higher (300):
AAK1 ABCG5 ABO ACE ACOXL ACVR1B ADD2 ADISSP ADRB1 AFDN AFF1 AFP AGRP ALX4 ANKRD26 ANXA2P1 APAF1 APBA3 APOF ARHGAP26 ARSD ATP1B4 AVPR1A AZGP1P1 BBS9
BCKDHA BIN2 BMPR2 BPNT1 BRSK2 C5AR2 C8orf44 CACNA1E CARD9 CASS4 CCDC121 CCNJ CDH7 CDK13 CDKL5 CDON CEACAM4 CEP41 CHPF CIITA CIRSR CISH CLDN11 CMA1 CMC4
CNOT4 CNOT6 COQ8B CPEB3 CPLANE2 CUL9 CYP39A1 CYSLTR1 DDO DHDDS DLGAP4 DNAJC28 DOP1B DPYSL4 DRD2 DTNB ELP6 EMSY EPB41L4A-DT EPM2A EXOSC1 FAM149B1 FAM20B FBXL12 FBXL18
FBXO21 FBXO22 FBXW10B FETUB FLT3 FN3K FRAT1 FRK FSCN2 GABRR2 GBX1 GBX2 GHRHR GLT8D2 GNRH1 GON4L GPATCH2L GPLD1 GPR22 GPR27 GPR63 GPR75 H2AC15 H4C13 H6PD
HCG4B HCN4 HESX1 HEYL HFE HSPA4 IFNA6 IFT54 IGHV5-78 IL12RB1 IL25 IL26 IL4R IMPG1 JADE3 JPH3 KBTBD2 KCMF1 KCNN3 KCNQ4 KIAA1654 KIF25 KIR3DS1 KLHL21 KLHL22
KMT2D LATS1 LCMT1 LECT2 LMAN2 LMX1B LOC100131298 LOC100507164 LRRN2 MAPK4 MATN3 MBTD1 MFSD12 MGAT4B MKRN1 MPIG6B MRPL40 MTHFSD MTMR14 MUC1 MVK MYH15 MYL9 NABP1 NAT8B
NEUROG1 NEUROG2 NEUROG3 NFS1 NPHP1 NTSR2 NXF1 NXPE4 OBSCN OR2B6 OR3A1 P2RY4 PAFAH2 PBOV1 PCDH11Y PCDHGA11 PCNX2 PDE12 PDE6B PEX11A PGAP3 PHLPP1 PIGL PLA2G12A PLA2G4A
PLIN2 PLXND1 POM121L2 POTEKP POU4F3 POU6F2 PPARD PPP4R2 PPP6R1 PPY PRDM10 PRPSAP2 PRR14L PTPRO PTPRT PTTG2 PWP2 PYGL QSER1 R3HCC1L RAB40A RAB9BP1 RAD52 RAMP2 RAPSN
RASAL2 RASSF4 RBM6 RCOR3 RGS11 RGS6 RHBDL1 RIMS2 RPS20 RPS3 RPS6 RPS7 RREB1 RSRC2 RUNX1 RXFP3 RXRG SCARB1 SCN2A SENP5 SH2B2 SHC3 SIK2 SLC12A8 SLC2A11
SLC8A2 SNAPC4 SPATA31F2P SPI1 SPIN2A SRR SSH3 ST8SIA3 ST8SIA5 STAG3L1 SUMO4 SUPT7L TAAR2 TAAR5 TACR3 TAF13 TAF5L TASP1 TAX1BP1 TBX1 TBX5 TBXT TESPA1 TET3 THAP7
THRA TLK2 TLL2 TMEM177 TMEM212 TMEM53 TNN TNP2 TOP3A TPI1 TRAPPC6A TREH TRIM52 TRMT11 TSSK1B TUB TUBB7P UBR2 UCP1 ULK1 USB1 UTS2 VCPIP1 VPS53 WBP2
WDR7 WNT3 WNT8B XIAP XRCC3 YY2 ZFTRAF1 ZNF112 ZNF221 ZNF224 ZNF225 ZNF254 ZNF322P1 ZNF345 ZNF407 ZNF549 ZNF557 ZNF614 ZNF623 ZNF7 ZNF749 ZNF75D ZNF79 ZSCAN9 ZXDC

Down-regulated or lower (300):
RAB28 TCP10L3 HSPA9 FBRS FSHR EHMT1 MAPRE3 SP3P VKORC1 RASSF7 NFKB2 CWF19L1 ITPKB MID1 GMPPB CDC25B SCFD1 ZNF324B GJA9 BLMH RRP12 PTPN12 CMC2 MIR600HG HNRNPUL2
TRAF3 SPATS2 POLG CFAP74 LSM4 PRAF2 GAREM1 RAD51 DUS2 RND1 VGLL3 TEX11 PRNP GPR50 CHRNA6 PIK3C2G IGF1R PLK1 DENND1B ABCB7 CDK2AP2 WDR82 HEXA ARFRP1 DCTN2
BCL9 MXRA7 RDH11 POMT1 POLR3F LRRC20 GLMN PDSS1 BAP1 PKP3 SMURF1 PPFIA3 PIK3R3 SREBF2 SNX27 SLC67A2 ROS1 ZNF550 ZNF3 AHCYL1 SUZ12 UBR7 NOP56 CERS2 FBXL15
MRM1 WDR59 CD81 UBE2NL COPS6 TSPAN4 WDR11 CSF2 PGK2 FOXO3 DDX39A LSM3 TK2 KLK15 MTMR6 ASIC2 ENTPD2 CIAPIN1 DRG1 KRT37 ASF1B DNPH1 RSPH14 KCNJ9 WSB2
LIMK1 PAK6 SPCS1 PEX2 PPIB ITSN2 ART1 TAS2R13 LIPC EPHX3 SDHB OR5I1 EML3 GJB1 SMPD2 RNF39 PLK4 PARD3 LGALS8 CACNG1 CLASP2 TXNRD1 ATP5F1B C9orf78 CNOT1
ZNF783 RPS29 ANAPC1 NIPSNAP1 WDR55 PZP ZBP1 ITGB3 ZDHHC18 PPP1R2C MRPS18A OGG1 EXTL1 HMBS MRPL12 IQGAP2 P2RY10 CALU PSMG2 NCAPH KCNC2 CLIP1 DPF3 PANK4 MAP3K9
ULK4 ABCA2 ZNF212 FANCC GDF5 MUL1 ARL5A OR10C1 SRCAP ATP1B1 ZSCAN12 CDC20 USP3 ABCD3 APPBP2 PCDHA3 SLC1A6 KIF5C UBL4A SLC6A15 SLC39A6 CPLX2 NKX6-1 EWSR1 ABCG4
GDF15 BIN3 MIOS ULBP1 ISCU COX8A RAD9A GAB2 EFNA4 RTCB LOC730227 NUP188 MTRF1 BSN CDC42BPA LYZL6 CDCA8 APBB1 HIF1AN SGK2 SCNN1G APPL2 MAP7D3 EID1 ASMT
PLEKHH3 R3HCC1 OPRL1 AAGAB B4GALT1 CDK5 SLC6A6 RASSF8 EIF4G2 ZNF484 C6orf47 DDX51 UBTF FAT4 PIWIL2 S100A4 MAGEH1 PRRC2A SLC38A4 SMG6 GLP2R OAZ1 ST8SIA2 KIF22 PCNP
GLUD2 TNPO2 PPP2CB HIVEP3 NPFFR1 PCIF1 GPR135 IHH SLC4A4 NME4 PRY UVRAG CD248 AURKC FAM110D TCEAL4 GPRIN2 KLHL3 ZIM2 DCAF15 TYW1 PRPS1L1 MAPK8 CABP5 SETD1A
SEPHS1 EIF2B1 BHLHE40 PLA2G15 PDIA6 CDK17 SCGB2A1 LARP4 SNRPB ABCD4 ENOSF1 CREBBP STK16 KIF1B RUNDC3A ABCB8 GCC1 TSPAN9 SLC25A40 MTPAP GMEB1 TSPOAP1 OR7C2 TTC13 TUBB3
CUBN SLC12A3 CACNA1A ABCB4 KIR2DS5 GRB2 NCOA3 BTN1A1 SIGIRR GNAO1 FRG1 PRSS3 SLCO5A1 CATSPERZ C11orf16 KBTBD11 ZFP36L1 KIFC3 LOC100507284 YIF1B PRELID3B FGB CD320 THRAP3 KIF2A
